Organism: Homo sapiens
Source: Harmonizome dataset CMAP Signatures of Differentially Expressed Genes for Small Molecules
Set type: small molecule perturbation
Association: gene-small molecule associations by differential expression of gene following small molecule perturbation
Measurement: gene expression by microarray

Increased expression (98):
LRAT SPOCK2 NRP2 ZFP36L2 LATS1 IFI44 HLA-DOA LIPG TACSTD2 PRKCE TAOK2 NNAT PTPRJ LRRK1 FGF22 HEXA MRC2 IKZF1 ARTN ANXA10 DTNA AKAP8L DYNC1LI2 NRP1 RDH16
EGR1 CDHR2 SPACA1 TMEM212 APBB1 CHRNA2 RNF6 ETS1 HTR3A ZNF287 DOP1B SEL1L CCL27 AIF1 ANK1 DMPK HKDC1 ESR1 DDR2 ACVR1B BLTP1 CASP10 FGF6 ARK2N CYP2C9
KCNQ3 ZSWIM1 TBX1 P2RY6 JAM2 SEMA6D FCF1 BST1 TUBA3C CYLC2 CLTCL1 KIF24 POU2F2 NAV3 EXOSC2 WNT16 PRDX2 SEC14L4 BMP7 MST1L ATG10 RGS5 MAGI2 SRRT OR1F1
RHAG SYCE1L ADCY1 RABEP1 TRIM2 KLK13 RASA3 DOK1 ADAM22 SFTPB CCL16 NTRK2 COMT TET3 CD58 NR4A1 FEZ1 IGHA1 DAPK1 HAB1 GPD2 RRP12 CEP250

Decreased expression (98):
ZNF358, ASPSCR1, CIDEC, PACSIN3, BTC, RPRM, IRF1, MTMR12, DAGLA, IFIT3, MAL, MLC1, NELL2, SLC9A5, ELAVL3, EHHADH, WDR25, MC1R, H3C3, CLCA1, PSMB9, SLC46A3, ZNF516, CCNO, PRSS22,
KCNMB4, PID1, TEX15, CASZ1, GIT1, FLVCR2, LMTK1, KLF3, ROM1, C6orf47, CNPY4, CNIH3, KYAT1, CPED1, CLSTN3, LIN7B, LRRC61, POLL, PDZK1, PLXNB3, MGRN1, TMEM74B, THNSL1, ERN2, CLCN6,
PARP3, SIRT6, GTF2I, CCDC9, IFT70A, EDN1, NAGPA, DNAJA4, SULT1B1, QSER1, MANBA, LNPEP, MLYCD, LMO7, TMSB15A, ZNF137P, PODXL2, MAGEH1, TRAF3IP2, SGK2, C1RL, PLCG2, BIRC7, MAP2, LOC730101,
ING4, RASSF1, RASAL2, SYCP2, ALPP, MRM1, AK5, PAX9, FANCC, ANKRD2, PHGDH, TSNAXIP1, PAQR5, AMDHD2, ZFHX2, CCDC7, APOBEC2, DZANK1, IL2, IL11RA, SLC25A21, MYOZ3, MRNIP

Gene set: Prestwick-664-3715
